MK-3903_H4
Homo sapiens, Harmonizome dataset Tahoe Therapeutics Tahoe 100M Perturbation Atlas

MK-3903 perturbation in H4 cell line (Tahoe Therapeutics)

Set type: drug perturbation
Association: gene-drug perturbation associations by differential expression of gene following drug perturbation
Measurement: gene expression by RNA-seq

Increased expression (100):
GBE1, HSP90AB1, PLOD2, FAM13A, GAPDH, STC1, HSP90AA1, ZSWIM6, SERPINE1, B2M, TPM3, HILPDA, PPP1R15A, ERO1A, APLP2, LOC102724023, CXCL8, BNIP3L, SLC2A3, PDIA3, HELZ, KTN1, HIVEP2, DTNA, PDIA6,
RUNX1, SLC2A1, P4HB, UBA6, FAM219A, YBX1, AGPAT5, VEGFA, FOSL1, MTHFD2, BACE2, ZNF395, BRD2, SDK1, HYOU1, FAM107B, HERC3, RPL3, ETS1, PFKFB4, CLU, PTMA, FNIP1, ADM, PKM,
FHIP1A, TIMP3, INTS6, SYNE2, CALR, HSP90B1, EEF1G, BNIP3, NFKB1, ASPH, HNRNPA1, HYCC1, SLC7A5, GLS2, MYO1B, KCTD16, TNIP1, MEF2A, PGM3, OR51B5, ITGA2, TIPARP, RELCH, PRKDC, HMGN2,
DEPP1, INSIG2, RPS12, TMF1, EEF1A1, SUCO, RYBP, DIPK2A, RPS17, DNAJC5, GPHN, TPI1, SON, MCL1, NCAPG2, EEF2, NFE2L1, RIOK3, RPL7, MGAT5, PRELID2, NGLY1, HOMER1, DIAPH3, USP37

Decreased expression (100):
COL6A3, FN1, TMSB10, NALF1, HSPA5, AHNAK, SLC7A11, TPM4, LOX, EXT1, VIM, OSMR, SMURF2, RTN4, SBF2, GNB1, GARS1, KYNU, SEMA5A, TNS3, TNNC1, SEMA3A, ACTN4, ANKRD28, ZC3HAV1,
FAM20C, DST, GFPT1, HIBADH, WWTR1, WSB1, ZFAND3, MAP4K4, PRSS23, COL5A1, GRB10, IGF2, MAP1B, MT1X, JMJD1C, MT2A, SCFD2, NPC1, LMAN1, SH3KBP1, MACF1, PHF14, HLA-B, GPR173, LPP,
VCL, TRIO, ATM, GNAS, MCTP2, INHBA, RNF216, BBS9, TPT1, KPNB1, LYPD6B, AOPEP, ANKRD11, ACTN1, SPAG9, ANTXR2, FNDC3B, CAVIN1, ATP13A3, PDLIM5, S100A6, GLIS3, ERC1, PALM2AKAP2, PCNX4,
MAP4, RNF213, GOLGA3, PPFIBP1, NABP1, ATXN1, MICAL2, NAMPT, RERE, BMERB1, RABGEF1, NIPBL, ANKRD17, UBE2K, ARHGAP24, PTPN12, CLINT1, USP34, NF1, SPRED2, LRRC49, SUPT3H, IMMP2L, CDK14, P4HA2
